Goserelin (acetate)_HEC-1-A
Homo sapiens, Harmonizome dataset Tahoe Therapeutics Tahoe 100M Perturbation Atlas

Goserelin (acetate) perturbation in HEC-1-A cell line (Tahoe Therapeutics)

Set type: drug perturbation
Association: gene-drug perturbation associations by differential expression of gene following drug perturbation
Measurement: gene expression by RNA-seq

Increased expression (100):
- HSP90B1 (heat shock protein 90 beta family member 1)
- HNRNPA2B1 (heterogeneous nuclear ribonucleoprotein A2/B1)
- MYH9 (myosin heavy chain 9)
- TTC3 (tetratricopeptide repeat domain 3)
- GBE1 (1,4-alpha-glucan branching enzyme 1)
- GOLGA4 (golgin A4)
- MT2A (metallothionein 2A)
- FNDC3B (fibronectin type III domain containing 3B)
- GOLGB1 (golgin B1)
- LAMB3 (laminin subunit beta 3)
- HSPA5 (heat shock protein family A (Hsp70) member 5)
- HSP90AA1 (heat shock protein 90 alpha family class A member 1)
- HSP90AB1 (heat shock protein 90 alpha family class B member 1)
- APLP2 (amyloid beta precursor like protein 2)
- FLNB (filamin B)
- RPS3 (ribosomal protein S3)
- PPP1R15A (protein phosphatase 1 regulatory subunit 15A)
- PRELID2 (PRELI domain containing 2)
- NPM1 (nucleophosmin 1)
- NDRG1 (N-myc downstream regulated 1)
- INTS6 (integrator complex subunit 6)
- KTN1 (kinectin 1)
- TMF1 (TATA element modulatory factor 1)
- HSPA8 (heat shock protein family A (Hsp70) member 8)
- RPS2 (ribosomal protein S2)
- AKAP12 (A-kinase anchoring protein 12)
- RPS6 (ribosomal protein S6)
- ANKRD11 (ankyrin repeat domain 11)
- ANKRD36 (ankyrin repeat domain 36)
- HIVEP2 (HIVEP zinc finger 2)
- SPTAN1 (spectrin alpha, non-erythrocytic 1)
- DNAJC3 (DnaJ heat shock protein family (Hsp40) member C3)
- BRD2 (bromodomain containing 2)
- GARS1 (glycyl-tRNA synthetase 1)
- CANX (calnexin)
- ERRFI1 (ERBB receptor feedback inhibitor 1)
- ASPH (aspartate beta-hydroxylase)
- MYL6 (myosin light chain 6)
- PGM3 (phosphoglucomutase 3)
- GPRC5A (G protein-coupled receptor class C group 5 member A)
- HNRNPH1 (heterogeneous nuclear ribonucleoprotein H1)
- EZR (ezrin)
- SET (SET nuclear proto-oncogene)
- PCBP2 (poly(rC) binding protein 2)
- DYNC1H1 (dynein cytoplasmic 1 heavy chain 1)
- CLTC (clathrin heavy chain)
- SPTBN1 (spectrin beta, non-erythrocytic 1)
- COG6 (component of oligomeric golgi complex 6)
- BBX (BBX high mobility group box domain containing)
- SRRM2 (serine/arginine repetitive matrix 2)
- PDIA5 (protein disulfide isomerase family A member 5)
- GFPT1 (glutamine--fructose-6-phosphate transaminase 1)
- AKAP9 (A-kinase anchoring protein 9)
- DNAJC5 (DnaJ heat shock protein family (Hsp40) member C5)
- RPS12 (ribosomal protein S12)
- AKAP13 (A-kinase anchoring protein 13)
- TMBIM6 (transmembrane BAX inhibitor motif containing 6)
- PRRC2C (proline rich coiled-coil 2C)
- TMED9 (transmembrane p24 trafficking protein 9)
- TMA7 (translation machinery associated 7 homolog)
- P4HB (prolyl 4-hydroxylase subunit beta)
- DSPP (dentin sialophosphoprotein)
- KMT2C (lysine methyltransferase 2C)
- RPL14 (ribosomal protein L14)
- DSCAM (DS cell adhesion molecule)
- CTNNA1 (catenin alpha 1)
- FNIP1 (folliculin interacting protein 1)
- NKTR (natural killer cell triggering receptor)
- SEC61A1 (SEC61 translocon subunit alpha 1)
- EEF1G (eukaryotic translation elongation factor 1 gamma)
- EIF3A (eukaryotic translation initiation factor 3 subunit A)
- TPR (translocated promoter region, nuclear basket protein)
- SEC31A (SEC31 homolog A, COPII component)
- HYOU1 (hypoxia up-regulated 1)
- TAPBP (TAP binding protein)
- IARS1 (isoleucyl-tRNA synthetase 1)
- HELZ (helicase with zinc finger)
- RUNX1 (RUNX family transcription factor 1)
- CALR (calreticulin)
- BRD4 (bromodomain containing 4)
- LUC7L3 (LUC7 like 3 pre-mRNA splicing factor)
- AFDN (afadin, adherens junction formation factor)
- ZNF638 (zinc finger protein 638)
- HNRNPC (heterogeneous nuclear ribonucleoprotein C)
- HNRNPU (heterogeneous nuclear ribonucleoprotein U)
- EIF4A2 (eukaryotic translation initiation factor 4A2)
- CENPF (centromere protein F)
- RALGAPA2 (Ral GTPase activating protein catalytic subunit alpha 2)
- BBS9 (Bardet-Biedl syndrome 9)
- RABGEF1 (RAB guanine nucleotide exchange factor 1)
- VMP1 (vacuole membrane protein 1)
- SFTPA2 (surfactant protein A2)
- CTBP2 (C-terminal binding protein 2)
- RPS8 (ribosomal protein S8)
- RAD51B (RAD51 paralog B)
- KDM6A (lysine demethylase 6A)
- ATM (ATM serine/threonine kinase)
- CDK13 (cyclin dependent kinase 13)
- PDIA6 (protein disulfide isomerase family A member 6)
- RCOR1 (REST corepressor 1)

Decreased expression (100):
- ITGB8 (integrin subunit beta 8)
- GAPDH (glyceraldehyde-3-phosphate dehydrogenase)
- DCBLD2 (discoidin, CUB and LCCL domain containing 2)
- RHEX (regulator of hemoglobinization and erythroid cell expansion)
- CCND1 (cyclin D1)
- SIPA1L3 (signal induced proliferation associated 1 like 3)
- DLC1 (DLC1 Rho GTPase activating protein)
- TXNRD1 (thioredoxin reductase 1)
- PAX8 (paired box 8)
- KRT7 (keratin 7)
- ALCAM (activated leukocyte cell adhesion molecule)
- FTH1 (ferritin heavy chain 1)
- ANXA2 (annexin A2)
- ZBTB20 (zinc finger and BTB domain containing 20)
- BICD1 (BICD cargo adaptor 1)
- VCL (vinculin)
- TBL1XR1 (TBL1X/Y related 1)
- HMGA1 (high mobility group AT-hook 1)
- SVIL (supervillin)
- RPLP1 (ribosomal protein lateral stalk subunit P1)
- SLC25A36 (solute carrier family 25 member 36)
- RPS24 (ribosomal protein S24)
- NF1 (neurofibromin 1)
- TMSB10 (thymosin beta 10)
- TPT1 (tumor protein, translationally-controlled 1)
- WWC1 (WW and C2 domain containing 1)
- RPS16 (ribosomal protein S16)
- IGFBP3 (insulin like growth factor binding protein 3)
- FTL (ferritin light chain)
- DSCAML1 (DS cell adhesion molecule like 1)
- ATG7 (autophagy related 7)
- GNB1 (G protein subunit beta 1)
- S100A6 (S100 calcium binding protein A6)
- PTPRK (protein tyrosine phosphatase receptor type K)
- FIGN (fidgetin, microtubule severing factor)
- TUBB (tubulin beta class I)
- PKM (pyruvate kinase M1/2)
- LAMA4 (laminin subunit alpha 4)
- MATR3 (matrin 3)
- TPM4 (tropomyosin 4)
- UBE2E2 (ubiquitin conjugating enzyme E2 E2)
- YWHAZ (tyrosine 3-monooxygenase/tryptophan 5-monooxygenase activation protein zeta)
- ARF1 (ARF GTPase 1)
- ANKRD10 (ankyrin repeat domain 10)
- F3 (coagulation factor III, tissue factor)
- LPP (LIM domain containing preferred translocation partner in lipoma)
- HMGA2 (high mobility group AT-hook 2)
- LDHA (lactate dehydrogenase A)
- EGFR (epidermal growth factor receptor)
- SCLT1 (sodium channel and clathrin linker 1)
- PSD3 (pleckstrin and Sec7 domain containing 3)
- PCED1B (PC-esterase domain containing 1B)
- PPDPF (pancreatic progenitor cell differentiation and proliferation factor)
- ACACA (acetyl-CoA carboxylase alpha)
- ANKRD28 (ankyrin repeat domain 28)
- TMSB4X (thymosin beta 4 X-linked)
- NDUFAF2 (NADH:ubiquinone oxidoreductase complex assembly factor 2)
- ACTG1 (actin gamma 1)
- LOC112694756 (uncharaterized LOC112694756)
- RPLP0 (ribosomal protein lateral stalk subunit P0)
- GDA (guanine deaminase)
- PPP2CA (protein phosphatase 2 catalytic subunit alpha)
- TNFRSF10B (TNF receptor superfamily member 10b)
- CLDN1 (claudin 1)
- TUBA1B (tubulin alpha 1b)
- RPS5 (ribosomal protein S5)
- PLCB4 (phospholipase C beta 4)
- CREB5 (cAMP responsive element binding protein 5)
- R3HDM1 (R3H domain containing 1)
- EREG (epiregulin)
- S100A10 (S100 calcium binding protein A10)
- TKT (transketolase)
- SLC20A2 (solute carrier family 20 member 2)
- PERP (p53 apoptosis effector related to PMP22)
- CD44 (CD44 molecule (IN blood group))
- SBF2 (SET binding factor 2)
- SEMA3C (semaphorin 3C)
- BRIP1 (BRCA1 interacting DNA helicase 1)
- LITAF (lipopolysaccharide induced TNF factor)
- WDR45B (WD repeat domain 45B)
- MGLL (monoglyceride lipase)
- SRGAP1 (SLIT-ROBO Rho GTPase activating protein 1)
- ABCC4 (ATP binding cassette subfamily C member 4 (PEL blood group))
- IER3 (immediate early response 3)
- RBM27 (RNA binding motif protein 27)
- EMP1 (epithelial membrane protein 1)
- HMGB1 (high mobility group box 1)
- SPINT2 (serine peptidase inhibitor, Kunitz type 2)
- VPS13A (vacuolar protein sorting 13 homolog A)
- EGR1 (early growth response 1)
- NME2 (NME/NM23 nucleoside diphosphate kinase 2)
- EEF2 (eukaryotic translation elongation factor 2)
- TMEM123 (transmembrane protein 123)
- ABCC3 (ATP binding cassette subfamily C member 3)
- RPS25 (ribosomal protein S25)
- UBE2D2 (ubiquitin conjugating enzyme E2 D2)
- BTBD7 (BTB domain containing 7)
- UBE2V1 (ubiquitin conjugating enzyme E2 V1)
- IFNGR2 (interferon gamma receptor 2)
- USP3 (ubiquitin specific peptidase 3)
